Gene list: BRD-K16485616_mocetinostat_HA1E_24_h_0.04_um
Species: Homo sapiens
Database: Harmonizome dataset LINCS L1000 CMAP Signatures of Differentially Expressed Genes for Small Molecules
Set type: small molecule perturbation
Association: gene-small molecule associations by differential expression of gene following small molecule perturbation
Measurement: gene expression by L1000 assay

Increased expression (65):
- RELN (reelin)
- RETREG1 (reticulophagy regulator 1)
- CYP26B1 (cytochrome P450 family 26 subfamily B member 1)
- LPAR1 (lysophosphatidic acid receptor 1)
- CLDN10 (claudin 10)
- CEACAM1 (CEA cell adhesion molecule 1)
- MEF2C (myocyte enhancer factor 2C)
- 1060P11.3
- CD163 (CD163 molecule)
- CDK6 (cyclin dependent kinase 6)
- MAGEA3 (MAGE family member A3)
- LEPROTL1 (leptin receptor overlapping transcript like 1)
- PLSCR4 (phospholipid scramblase 4)
- PMP2 (peripheral myelin protein 2)
- GALNT12 (polypeptide N-acetylgalactosaminyltransferase 12)
- PLOD2 (procollagen-lysine,2-oxoglutarate 5-dioxygenase 2)
- PLA2G2A (phospholipase A2 group IIA)
- OPHN1 (oligophrenin 1)
- PECR (peroxisomal trans-2-enoyl-CoA reductase)
- HLA-DMA (major histocompatibility complex, class II, DM alpha)
- MOCOS (molybdenum cofactor sulfurase)
- TMPRSS4 (transmembrane serine protease 4)
- VNN1 (vanin 1)
- MT1M (metallothionein 1M)
- ADRB2 (adrenoceptor beta 2)
- AHNAK2 (AHNAK nucleoprotein 2)
- IL1RAP (interleukin 1 receptor accessory protein)
- PLAT (plasminogen activator, tissue type)
- PLS1 (plastin 1)
- ETV1 (ETS variant transcription factor 1)
- ANXA10 (annexin A10)
- MUC5B (mucin 5B, oligomeric mucus/gel-forming)
- DDIT3 (DNA damage inducible transcript 3)
- CXCR4 (C-X-C motif chemokine receptor 4)
- LMAN1 (lectin, mannose binding 1)
- STOM (stomatin)
- PIEZO2 (piezo type mechanosensitive ion channel component 2)
- CD14 (CD14 molecule)
- TIMP3 (TIMP metallopeptidase inhibitor 3)
- PIGB (phosphatidylinositol glycan anchor biosynthesis class B)
- ALDH1A3 (aldehyde dehydrogenase 1 family member A3)
- MMP9 (matrix metallopeptidase 9)
- LAPTM4B (lysosomal protein transmembrane 4 beta)
- PLAC8 (placenta associated 8)
- LCN2 (lipocalin 2)
- TCN1 (transcobalamin 1)
- SST (somatostatin)
- FRS2 (fibroblast growth factor receptor substrate 2)
- ACKR3 (atypical chemokine receptor 3)
- IFI44L (interferon induced protein 44 like)
- SLPI (secretory leukocyte peptidase inhibitor)
- BCL2 (BCL2 apoptosis regulator)
- DDIT4 (DNA damage inducible transcript 4)
- CXCL12 (C-X-C motif chemokine ligand 12)
- ITM2C (integral membrane protein 2C)
- COL15A1 (collagen type XV alpha 1 chain)
- FCGBP (Fc gamma binding protein)
- SERPINA3 (serpin family A member 3)
- FOXO4 (forkhead box O4)
- FABP4 (fatty acid binding protein 4)
- C3 (complement C3)
- LAMC2 (laminin subunit gamma 2)
- MCAM (melanoma cell adhesion molecule)
- DDR1 (discoidin domain receptor tyrosine kinase 1)
- HMOX1 (heme oxygenase 1)

Decreased expression (28):
PLAGL1, TFAP2B, CTBP1, SERHL2, ALOX15B, ATP1B1, SPOCK1, EIF5A, CD81, TFAP2A, HPGD, PAN2, TGFB1, DST, IER5, S100A10, WNT5A, CRYBG1, TUBB2A, EGFR, EFEMP1, NLRP2, VDAC1, CEP15, COXFA4L2,
AKR7A2, YME1L1, CBR3
